Organism: Homo sapiens
Source: Enrichr library LINCS L1000 Chem Pert Consensus Sigs
Set type: genes differentially expressed after treatment with a drug or compound
Resource: https://maayanlab.cloud/sigcom-lincs/#/Download

Up-regulated or higher (246):
TVP23B, IER3, PER2, HIGD1A, SCAF8, SLC12A2, EREG, GPR183, PCLAF, DPM3, PELI2, FGF13, APOD, SLCO4A1, LGALS4, RRP12, GPRC5A, RNF6, NFKBIA, VPREB3, CD55, TCF7L2, F2RL1, CAB39, IRS2,
ACSL1, F3, ID4, COL6A3, TGFBR3, MOK, CLEC2B, SLC25A32, SCG5, UXS1, POLR1D, ARHGAP29, UFM1, CLDND1, CXCL8, STC1, SPRY1, GSTM3, PLIN1, HLA-DRA, S100A8, RNF128, ADAM9, CXCL1, MUC13,
NECTIN3, COL15A1, CAVIN2, SINHCAF, PTGER3, RABGGTB, IL13RA2, ATP10B, LDLR, IFT57, ATF1, ELANE, RGCC, LSM5, KLK11, ETS2, MYO1B, G0S2, HS2ST1, EPS8, SFRP1, THBS1, MMP8, FST, SPRY4,
CAV1, ARG1, TNFRSF11B, EMC7, ANXA3, EPHA4, RPS6KA3, TPPP3, BMP2, BTG3, RBP4, TMEM123, AREG, TMPRSS3, BMP4, CCL2, DUSP6, CLIC5, CPM, MMP9, TIMP3, LIF, ALOX5AP, PPARG, EGR1,
PLN, AGFG1, SPRY2, GPA33, SC5D, CCN2, INSR, BPI, TENT5A, LYZ, IFITM1, EMP1, CALB1, SLC43A3, ARHGDIB, EGR3, EXOSC4, ALCAM, IL7R, OLFM4, NOX1, INHBA, UBE2E1, VSNL1, GATA6,
ARID5B, RRM2, FOLR1, FHL1, POSTN, DPEP3, CYTL1, AGTR1, ATP1B1, CD320, ASPH, CDCA4, AKAP12, ITGA6, DEFA4, TFF3, TACC1, HBEGF, FILIP1L, SERPINB2, PTPRG, TNFRSF12A, IRS1, NR4A1, VIL1,
BEX1, CCL20, DUSP4, MECOM, PDHX, PI3, JAG1, RTN1, IFITM3, TIMM9, CCN1, TSPAN7, NUFIP1, NRIP1, SCG2, IPO5, CXADR, PCK1, CTSG, SLPI, NCAM1, S100P, CA12, IPCEF1, NR2F2,
GABPB1, RNASE3, AOC1, NUP58, PRDX2, NT5E, ADORA2B, MFAP5, FZD6, LRRFIP1, CEMIP, MKI67, CEACAM1, PHLDA1, SERPINB7, KLK5, AMOTL2, HBB, GOLT1B, WEE1, SNRPA1, COL4A5, TGFBR2, APOLD1, ADAMTS1,
FGFBP1, SPAG1, C7, RAB7A, PLVAP, CCN3, CDC25A, DCBLD2, SLIRP, GEM, CPE, FXYD5, MAOA, LMO3, THOC7, TFRC, DKK1, NR4A2, SCD5, COX17, HOXB6, YRDC, HLA-DRB1, TIPARP, SDC2,
F2R, CCND1, FOSL1, SAMSN1, EPN2, NRP1, PLOD2, CSGALNACT1, ADGRE5, PTTG1, CD200, CDCP1, IL6, FUBP1, CEACAM8, IFITM2, DDX10, CDH6, ADIPOQ, ASS1, NUSAP1

Down-regulated or lower (242):
CNDP2, SRR, CYBC1, MARF1, HSD17B4, HIRA, LGMN, SFXN3, TYMP, RHCG, SH3GLB2, ORAI3, CCDC92, TTLL1, LYPD3, TMCO6, TBC1D16, AKR1B1, CHI3L2, OAT, BPGM, MSH2, KAZN, AHNAK, MAP7,
MTERF3, CBR3, PTCH1, VPS41, GAREM1, UCP2, KIFAP3, TDO2, FICD, SERPINH1, NPL, TSLIG3A, DNAJB2, SLF2, DNMT3B, NR1H3, CDKN2C, TUBB2A, NQO2, ANXA4, VOPP1, BEX3, ANO1, PIM2, ZNF638,
PSAP, RUBCN, CRISP3, SIDT2, ADA2, PBX1, HERPUD1, PPARD, SERPINI1, KLHL21, WWOX, ECI2, ZSCAN18, TSPO, HYOU1, THBS3, CBS, CGRRF1, PSIP1, ZNF184, ATMIN, SUOX, HSPA5, FMO1, UCHL1,
HMOX1, PBXIP1, SLC2A4RG, GPR137B, MAGED2, EPHX1, PLSCR3, NAGK, HSPA6, ANXA6, PIR, MAGED1, PTN, CRBN, XPNPEP1, GMDS, TNFSF10, DNAJB1, ALAS1, TRMT1L, THYN1, USP20, PHGDH, LAP3, ZNF302,
IDH1, MYLIP, LTA4H, HSPB1, IER5, RAB40B, TOR3A, TENT5C, RNF167, F8, CLU, ABCA2, JCHAIN, PITX1, HSP90AA1, GALNT6, ALDH4A1, NHERF1, CXCL13, NMRK1, VCAM1, SDF2L1, UAP1, RHOB, ACP2,
XBP1, PMVK, ALDH6A1, EHMT2, ELP1, ENPP1, KRCC1, MFAP3L, ALDH3B2, TCEA2, FGFR3, EIF5, WASHC3, BLNK, ZNF32, MZB1, ZKSCAN1, PPP1R3C, SRD5A1, SLC15A2, ABCA5, CYB5R1, ZNF189, RAB29, CIAO3,
RNF187, PLXND1, PRKACB, DDIT4, IFRD1, MB, RXRA, NUPR1, POLR3B, LDAH, HSPA2, CAPN6, SRGAP2, GALNT10, DNAJA3, BCL2L13, TCEAL4, FXYD6, HSPA8, G6PD, FBXL4, CCNF, NDFIP1, CFB, GLO1,
APPBP2, MSRB1, ADA, RPP40, CYB5A, RAP1GAP, CAPG, NLRP2, IMPA2, NOL3, ALAD, CANT1, DGKZ, HSPA1A, SLC2A10, RAB15, DAPK1, IFT27, DEPP1, ID1, ZFAND5, NPR3, BPHL, ADAM8, EYA2,
SIX1, VCP, RFC2, NDRG2, BDH2, DSTN, EFHD1, PLAAT4, HAT1, ADD3, SCD, ZSCAN31, INO80B, FOXO4, BAX, TARP, AGGF1, CLIC3, GPM6B, FBXO9, TPBG, FKBP11, ZNF304, PWWP3A, CLDN10,
CSRNP2, EIF4EBP2, MSMB, SMARCA2, DNAJA1, TSEN2, PLEKHF1, ZNF185, TRIM27, ATP10D, RAP2A, PSCA, BAG3, PLCB3, MXD4, STEAP3, ABHD4

Set: Gitoxigenin
